Meclofenoxate
Homo sapiens, Enrichr library LINCS L1000 Chem Pert Consensus Sigs

Set type: genes differentially expressed after treatment with a drug or compound
Resource: https://maayanlab.cloud/sigcom-lincs/#/Download

Up-regulated or higher (246):
CLIP3, IGF2BP3, PDLIM7, EED, PDGFD, NYNRIN, SEMA3B, SLC24A3, TMEM176A, P2RY14, TMEM106B, APOD, TP53, STK39, OLFM4, METRN, QPCT, TGM2, TBC1D16, HTR2B, SGCB, MDK, NME4, CDKN1C, SCG5,
MT1G, PF4, ICAM2, ALDH1A1, ACVR1, GCAT, CIAPIN1, BIN1, MT1H, GTPBP8, ZCCHC24, CYTL1, REG3A, GSDME, GPR137B, ZEB2, ISLR, HOXB6, RNF128, IL32, TAX1BP3, DIXDC1, SLC39A8, GRIA2, RNF144A,
PON2, EPHB2, MFAP5, PIGR, CRYAB, PARP2, MRPL19, CHEK2, TSC22D2, IGFBP2, DBN1, FUCA1, GAS7, FSTL3, CDK16, NDUFA3, MSX1, CTBP2, SULT1C2, TLR4, FUT3, CCL5, TRIM9, ZMPSTE24, TIMP2,
KCNJ16, MT1E, ADD3, COL14A1, MT1F, PPP1R9A, SMC1A, BAZ2B, C3, MT1X, ZFP36L1, PIK3IP1, NDUFV2, ASS1, ABLIM1, GSTO1, DUOX2, PLN, CASP10, DUT, GOLGA8A, TMEM106C, PNKP, CD79B, NME5,
LYPD1, ELK3, MACROD1, CH25H, LAMB1, WTAP, TCN1, XPNPEP1, EPB41L3, RABEP2, PPBP, C1RL, ATP6V0E2, NFYC, PLA2G2A, PALM, DEFA5, NIPSNAP2, SMAD1, MLXIP, CEACAM5, ZBTB20, SPOCK1, GNAS, MATN2,
PRDX2, FZD2, PRKX, CYBB, FHL2, NINJ1, PLAAT4, FXYD1, GPNMB, FABP6, HOMER3, GSTT1, PTPRD, PRKACB, FAHD2A, CSRP1, RHOBTB1, MT1M, C1R, SYNE1, EXOSC4, ALDH1A3, TLE2, GATM, REG1A,
SLC16A4, SRPK2, SUCLG2, TM9SF3, CNOT4, CYFIP2, AKAP12, MEOX2, CYP1B1, PLSCR4, CCL2, OPLAH, GPRC5B, PDE10A, WASHC4, LST1, PROS1, FIS1, PDE1A, FTH1, RTN1, GNAZ, FAXDC2, E2F2, POGLUT2,
IER3, SORBS3, TNFAIP6, HOXB7, GOLM1, POU2AF1, SRPX2, DCN, TMT1A, RHOB, BID, CARHSP1, TBL1X, SPON2, DEFA6, GTF2IRD1, FOXO1, PFKFB3, EIF5A, NEIL1, NCAM1, PNMA8A, HSPA2, TIMM9, IFITM3,
POLR2I, MAFB, MZT2A, CFI, TNFRSF17, TMEM176B, HOXC6, MARCKSL1, GPX1, IQCK, RGS5, ECM1, PDLIM4, ARHGEF40, SFRP4, MT1HL1, GALNT1, AKR1B1, RAMP1, ABAT, CD14, ZDHHC6, PLTP, FUT8, TGIF1,
ABHD14A, SALL1, EMX2, UBQLN2, ZNHIT1, CDKN2C, HMG20B, MT2A, TFPI, TNFSF10, CPS1, ZIC1, CFH, FBLN1, FRMD4B, EPN2, CXCL8, MYO1D, VCAN, GSTM3, GGT5

Down-regulated or lower (243):
ABCB6, ADGRF5, ADK, AHNAK, AHSG, AKR1C1, AKR1C2, AKT3, ALDH2, AMIGO2, AMPD3, ANGPT1, ANOS1, ANXA6, APOA2, APOBEC3A, APOBEC3B, APOC1, AQP3, AR, ARG1, ARL4C, ASCL1, ATAD2, ATP10D,
ATP1A1, AZGP1, BCL11A, BEX4, BIRC3, C4BPA, C5, CA2, CA4, CALML3, CAV1, CBX1, CCNL1, CCR7, CD1E, CD55, CD59, CD69, CDH1, CEACAM6, CHAC1, COL1A1, COL1A2, COL6A3, COMMD3,
CRELD2, CRYM, CSNK1G3, CTSH, CTSV, CXADR, CYB5A, CYP4B1, DCT, DDOST, DDX1, DDX3Y, DEK, DESI2, DFFA, DHX29, DMXL1, DNAJA1, DSP, EFHD1, EIF1AY, EIF2S2, ELL2, ELOVL4, ENO1,
EPCAM, ESRP1, EXT1, EZR, FABP4, FABP5, FGF13, FGFR2, FGG, FGR, FHOD3, FLG, FLRT3, FST, FUBP1, FZD5, GABRE, GDI2, GHR, GJA1, GPX3, GSE1, GSTA1, GSTA4, HAL,
HDAC9, HEY1, HLA-B, HLA-DPA1, HMGCR, HNRNPM, HP, HPGD, HSD17B6, HSP90B1, HSPA5, HSPA8, IFI44L, IFIT1, IGFBP5, IGSF3, ILF2, IMPA2, INHBB, IPO7, IQGAP1, IRF7, ISG15, ISOC1, KDM5D,
KRT15, KRT19, KRT5, LAMB3, LAMP3, LILRA4, LIN28A, LMO4, LRRC1, LRRC59, LYPD3, MCFD2, MLPH, MSMB, MX1, MYBPC1, NAV2, NRIP3, NXN, ODC1, P3H2, PBX3, PEG10, PGC, PGK1,
PKIA, PLAC8, PLOD3, PLS3, PLSCR1, PODXL, POLG2, POPDC3, POSTN, PPL, PPP2R5A, PPP6C, PRSS12, PSG5, PTGS2, PTPRK, RAB11FIP1, RAB3B, RAD21, RAD23B, REEP5, RGCC, RIMBP2, RIPK4, RPS4Y1,
RRAS2, RSL1D1, RSRP1, S100A10, S100A14, S100A7, S100A8, S100A9, SCGB2A1, SELL, SERPINB2, SERPINF1, SERPINI1, SERTAD2, SFTPD, SGMS1, SH3BP4, SH3YL1, SHB, SIK1, SLC14A1, SLC15A2, SLC1A1, SLC22A4, SLC25A5,
SLC2A3, SLC38A2, SLC7A5, SOX9, SPATS2L, SPINK5, SPINT2, SPRY4, SQLE, STAM, STAP1, STC1, STX1A, STXBP1, SYNGR3, TACSTD2, TAGLN2, TARDBP, TBC1D8, TDRD12, TF, TFAP2C, TFRC, THBD, TKTL1,
TMSB15A, TNFRSF11B, TNIP1, TOX3, TPBG, TRIM36, TTN, TUFT1, TYRP1, UCK2, VAPB, WAC, WIF1, WNT5B, YME1L1, YWHAZ, ZNF395, ZNF586
